Set: Rat femur 8 weeks vs 28 weeks GDS509 aging:259
Species: Rattus norvegicus
Database: Enrichr library Aging Perturbations from GEO
Study: GDS509
Set type: genes differentially expressed between older and younger samples
Resource: http://www.ncbi.nlm.nih.gov/geo/

Up-regulated or higher (351):
Acadl, Acp5, Acta1, Acta2, Actc1, Actg1, Actn2, Aebp1, Ahnak, Akr1a1, Aldh1a1, Aldoa, Ampd1, Anapc5, Ankrd1, Anxa2, Apoe, App, Aqp1, Arpc1b, Asb2, Asph, Aspn, Atp2a1, Atp2a2,
Atp5f1d, Atp5f1e, Atp5mc1, Atp5mc2, Atp5po, Auh, Bag6, Bgn, Bin1, Bsg, C1r, C1s, C4b, Ca3, Cacna2d1, Cacng1, Calm1, Calu, Camk2b, Canx, Capg, Capza2, Casq1, Cavin3, Cbx1,
Ccng1, Cd151, Cd59b, Cdc42, Cebpb, Chrna1, Ckm, Clu, Cnbp, Cnn3, Col12a1, Col3a1, Col5a1, Comp, Copz2, Cox4i1, Cox5a, Cox5b, Cox6a2, Cox7a2, Cox7a2l, Cox8b, Coxfa4, Cpt1b, Crispld2,
Crp, Cryab, Csde1, Csrp1, Csrp3, Ctdsp1, Cyb5r3, Cyc1, Cycs, Dcaf6, Dcakd, Dclk1, Ddx3x, Des, Dlk1, Dnaja2, Dynll1, Dynlrb1, Edf1, Eef1a2, Eef1g, Eef2, Eif3b, Eif4a2, Eif4g2,
Eif5b, Elob, Fkbp1a, Flnc, Fmod, Fn1, Fos, Foxn3, Fstl1, G0s2, G6pd, Gapdh, Gas6, Gnas, Gnb2, Gng5, Gpc1, Gpx3, Gpx4, Gpx7, Grb10, Grina, Gstm2, Gyg1, H19,
Hdlbp, Hras, Hsd11b1, Hsp90ab1, Hspa8, Hspb1, Hspb6, Igf2, Igf2r, Igfbp6, Itga7, Jph2, Jtb, Kcnj11, Klf6, Klf9, Klhl41, Klk1, Lamp1, Lamtor1, Ldb3, Ldha, Lgals1, Lmna, LOC100233206,
LOC100361259, LOC100361879, LOC100362110, LOC100363434, Rps24l7, LOC100366233, LOC257642, Micos13, LOC361942, LOC499182, LOC501503, Ndufs6, Zfp106, Rpl32l3, Cox6b1, Lox, Loxl1, Map1lc3a, Map2k2, Mfge8, Mgp, Mmp2, Mpc1, Mrpl23, mt-Atp6,
mt-Co1, mt-Co2, mt-Co3, mt-Cytb, Mt2, Myadm, Mybpc1, Mybpc2, Mybph, Mycbp2, Myf6, Myh1, Myh3, Myh6, Myh7, Myl1, Myl11, Myl12a, Myl2, Myl3, Myl4, Myl6, Myl6b, Myog, Nckap1,
Ndrg2, Ndufa3, Ndufa5, Ndufa6, Ndufa8, Ndufa9, Ndufab1, Ndufb10, Ndufb2, Ndufb3, Ndufb4, Ndufb8, Ndufb9, Ndufc1, Ndufs7, Ndufv2, Ndufv3, Neb, Nedd4, Nexn, Nfix, Nme2, Npepps, Nphp1, Nr4a1,
Nrp1, Nucb1, Oaz1, Omd, P4hb, Nupr1, Papss2, Park7, Pdk2, Pdlim1, Pdlim3, Pfkm, Pgk1, Pgm1, Phb2, Pkia, Pkm, Plod3, Plpp1, Pmepa1, Pmp22, Pomp, Postn, Prdx1, Prdx3,
Prnp, Psmb1, Psmb2, Psmb4, Psmb5, Psmb6, Psmc1, Psmd1, Psmd2, Ptgir, Ptp4a1, Ptp4a2, Pvalb, Pygm, Rab10, Rab12, RGD1562409, Rhob, Rpl10, Rpl10a, Rpl13a, Rpl14, Rpl19, Rpl23, Rpl24,
Rpl26, Rpl31, Rpl35, Rpl3l, Rpl7a, Rpl9, Rplp0, Rplp2, Rps11, Rps12, Rps15a, Rps18, Rps2, Rps24, Rps25, Rps3, Rps4x, Rpsa, Rrad, RT1-A2, RT1-CE16, S100a10, S100a4, Scd, Schip1,
Scn1b, Sdc4, Sdha, Serinc1, Serpine1, Slc25a11, Slc25a3, Slc25a4, Smpx, Sod1, Sod2, Sparcl1, Svil, Tagln, Tars1, Tcap, Tecr, Tgfb3, Thbs4, Timp2, Tma7, Tmed2, Tmsb10, Tnc, Tnfrsf1a,
Tnn, Tnnc2, Tnni1, Tnni2, Tnnt2, Tnrc6b, Tpi1, Tpm1, Tpm2, Tprg1l, Tpt1, Trim54, Tsc22d1, Tuba1a, Txnip, Uaca, Uba52, Ubc, Ube2b, Uqcr11, Vim, Xpnpep1, Ybx1, Ybx3, Ywhag,
Zfp36l1

Down-regulated or lower (248):
Metrnl, Tspan3, Col5a2, Pth1r, Mt3, Serpinh1, Alad, Ucp2, Rpl12, Mcpt8l2, Ibsp, Epb41, Hnrnpk, Hmbs, Np4, H1f0, Churc1, Creg1, Tbk1, Snrnp70, Ddx39a, Gabarapl2, Atp5pf, Rpl28, Cd82,
Tpsab1, Arf5, Col1a1, Mmp9, Aprt, Gusb, Plk1, Cstb, Copz1, Nup210, Fth1, Srsf2, Mcpt1, Prss35, Rps19, Tnnt3, Sdcbp, Rpl17, Atp6v0c, Selenop, Ctbp1, Cd9, Id3, Igh-6, Crtap,
Mcm7, Metap2, Grm4, Gnai2, Ubb, Papss1, Pf4, Ctsd, Pttg1, Cpz, H2az2, Ctss, Bglap, Tuba1b, Cdipt, Npm1, Fyn, Lbh, Tgfb1, Rpl21, Dut, LOC683399, Myh4, Hbb-b1, Fcgrt,
Sem1, Hmox1, HNRNPA3-PS1, Cd24, Ctsk, HBA1, Rpl27, Adissp, Rpn2, Actb, Irf3, Srsf11, Rps6, Hmgb1-ps33, Arfgap2, Cgref1, Spp1, Serinc5, Becn1, Pabpc4, Emb, Bax, Rpl18, Hmgb2l2,
Top2a, Rpl22, Atp5pb, Furin, OLR1696, Alox15, Rps14, Ap2m1, Pcna, Rhd, Rpl27a, Dkc1, mt-Nd4, Rab11fip3, Alas2, Cst3, Slc4a1, Lum, Plod2, RT1-Ba, Lyz2, mt-Nd1, Rpl30, Btg1, Rps16,
H2AFX, Hbbl1, Col10a1, Gata1, Gpx1, Cd37, Cd72, Col2a1, Ca2, Rpl4, Hnrnpab, Tuba4a, Bacc1, Ncoa4, Erp29, Tomm6, Rsad2, P3h4, RT1-Db1, Cd36l1, Fabp3, St3gal5, Prdx2, Atp2a3, Cpa3,
Hnrnpa2b1, B2m, Itgb1, Pik3cd, Slc3a2, Timp1, Pfn1, Sart3, Mrfap1, Rack1, Slc7a5, Lgals9, Morf4l2, Rps26, Mgst1, mt-Nd5, Rps9, Psap, Lypd8l1, Pitpna, Rps10, Hnrnpf, Crip2, Cltc, Rpl15,
Myl12b, Defa5, Tom1l2, Ptma, RT1-T24-4, Racgap1, Ccnd2, Rcn3, Zranb2, S100a9, Rps8, Arf1, Rpl3, LOC100364212, Rps21, Rps27a, Snd1, Dapk2, Calm2, S100a8, Cxcl14, Tmsb4x, Fau, Rps23, Sparc,
mt-Nd2, Rpl39, Rap1b, Arpc4, Stmn1, Cma1, RT1-CE12, RGD1564318, Cyba, Stk10, Ratnp-3b, Hmgb2, Atp6v1b2, Pdha1, Rps3a, Mmp13, Naca, Rpl17-ps1, Rps17, Tf, LOC366772, Rpl23a-ps20, Cd63, Ftl1, Snrpb,
Dhx9, Ctse, Bnip3l, Pcolce, Cpe, Cyth2, Mcm6, Urod, Tp53, Rpl36al1, Cd53, Cd74, Eef1a1, Rpl19l4, Hmga1, Tcp11l2, Ckb, Ccnl1, Serpine2, Olr1469, Plcg1, Hba-a3, H2az1, Nxf1
